# GSE179880_7_v_5_e2f4_mouse

Organism: Mus musculus (genes given as human orthologs)
Source: Harmonizome dataset RummaGEO Gene Perturbation Signatures
Set type: gene perturbation
Association: gene-gene perturbation associations by differential expression of genes across RNA-seq samples from NCBI GEO
Measurement: gene expression by RNA-seq

atf3 nt mrna strain c57bl/6 / skin fibroblast knockdown control vs e2f4 sh1 mrna strain c57bl/6 / skin fibroblast knockdown shrna (RummaGEO, )

Increased expression (1000):
H1-4, COL2A1, DGKA, DGLUCY, SLC8A1, TMTC1, COL8A1, NPR3, GRAMD1B, GMNN, PCCA, EXOC3L1, DPP4, RASSF8, DECR2, LURAP1L, ATPSCKMT, SMOC1, ZCCHC18, ADAM15, PLAU, ANGPT1, DKK3, GPAT3, TMEM237,
IL6ST, GDI1, FGF1, SPP1, LTBP1, SATB1, HSPH1, GRK5, RGS3, GARNL3, RIN1, SFXN5, PLEKHA6, LPAR4, RAB3D, PYROXD2, LDLR, SLC39A14, ANGPTL8, CISD3, PLA1A, HDAC1, CHL1, FKBP14, TRIB2,
GDA, FZD6, SLC27A3, STAMBPL1, A4GALT, GDF6, ARAP2, TXNRD2, GDE1, TUBB3, PRLR, SLC1A4, KIAA0232, UCKL1, REEP6, FER, AOX1, ALS2CL, WSB1, ITGA11, PPP2R2C, IZUMO4, KIAA0319L, SPMIP8, COL4A6,
PMP22, OLR1, KLHDC7A, PTGER3, GAMT, NHS, PDE1A, PGAP1, PENK, AQP1, PPFIA1, ADK, CP, EPHX2, OLFML2B, JPH2, POFUT1, SLC5A7, TP53INP2, CTSC, ARID5A, PTPRO, EXTL1, MYCBP2, FOS,
LIMS2, IL6, MYOCD, TCEAL1, EPHA2, SYNRG, STOM, SHROOM3, KCNMB1, FBH1, CHST1, IQSEC2, CYS1, TRIM16, ARHGEF19, PLAT, SCN2A, HPS3, SDC4, SHANK1, PHF19, NCK2, PDLIM2, QSOX1, IDUA,
ATE1, TBC1D31, ITGA9, IL1R1, TRIM24, JKAMP, ZNF23, FARP1, EPDR1, BCAT1, EXOC4, DENND2B, METTL15, RGS11, DMPK, ATP8B1, MAP2, SLC25A23, TSPAN4, CORO6, POMGNT2, ARAF, P4HA1, PDGFA, EPB41L5,
TVP23B, ACAN, TCF7L2, LAMA4, KREMEN1, OXSR1, SMPD1, FLOT1, SPACA6, SPIDR, EGR3, IGFBP2, THBS1, SLC18B1, TCP11L1, CAMK4, KDM5C, PTPRR, H6PD, HSPB7, IL4R, KRT80, MYLK, PLCB1, FYCO1,
TTLL7, TRERF1, IARS1, PARD6B, NFKBIZ, SCPEP1, PLXDC2, TLE6, GALNT18, GPM6B, GCK, SULF1, ZC2HC1A, GLT8D2, IRAK3, TMED4, GPCPD1, PGPEP1L, TRIM38, INPP1, SFRP1, ANKRD40, SHC3, POGLUT2, TIMP3,
TMEM39A, ALDH18A1, TRPV2, CHRD, ADAMTS6, SLC9D1, CD38, COL11A1, ZDHHC12, TULP3, ADAMTS5, DTHD1, STOX2, LRRC27, LGI3, AAMDC, C1QL3, SGCE, RGL1, IL20RA, HRH1, FAR2, SHOX2, KDELR3, PFN2,
ATP5MK, DARS2, LIMCH1, H3C13, TNFRSF11B, COIL, ANKRD46, BRINP3, DBP, MAP3K14, SLC2A10, MAPRE2, TMEFF2, LRP8, ADAP1, DNAAF9, DACH2, SPNS3, HS6ST2, FRMD4A, ANGPTL4, PER2, ECRG4, MAOB, ARHGAP24,
SEMA5B, CD99L2, KRTCAP2, SUCNR1, ARID5B, TMEM45A, OCRL, GJC2, P4HA2, SPRY2, LBP, TINAGL1, ICA1, CYBC1, TEP1, PRELP, LMCD1, CDC42EP2, NOVA2, ZNF641, ORMDL1, SMIM3, VAT1L, PC, MRPL53,
GPHRA, FXYD5, RECK, C12orf75, IKBKG, NR4A1, DTNA, CRELD1, TSPAN3, ZG16, GOLGA7, E2F6, TJP1, OSMR, FSTL3, MXRA8, NADK, DAAM1, CTH, FBLIM1, GNAI2, PI15, EML6, RCAN2, CGRRF1,
MYL9, DUSP16, AIF1L, SLC7A7, KANK1, ADRA1D, DIPK1A, FAM13C, PSD4, CSNK1E, MRGPRE, THEMIS2, EHD2, ALKAL1, GPX3, MFSD2A, STMN2, JAM3, FNDC1, CNTNAP1, EHD4, TRAK1, SLC35A2, CCDC149, CAV2,
CYB5R1, FHL1, YDJC, FILIP1L, HSPA12A, PCDHGB4, PDE8B, MLEC, VWA8, TMEM37, METTL14, BCL6, DIMT1, ADPGK, DST, TSPO2, SPINT2, ACADSB, MAPRE3, CD151, PSTK, NTRK3, RAB3C, TCAF1, TRIM7,
ARK2C, CRYZL1, SWAP70, TBC1D9B, GSTK1, PDPN, NINJ1, NTS, IGSF9B, STAT3, DISP1, CACNA1A, SKAP2, TOR1B, KIAA0513, FOSB, RHBDD1, DDAH1, REXO2, STARD13, SFT2D2, SLITRK3, PHLDA1, KIAA1671, RUFY1,
LRIG1, SOCS3, S1PR3, BMP4, CAMTA2, CLDN2, PKM, CISH, AASS, AZIN2, MTHFD2, PDE1B, SUSD6, FEZ1, AMIGO1, ILDR2, NRBP2, SQOR, FGL2, ASPH, GRK4, HMGN3, ST3GAL5, CNN1, CAMK2A,
SYBU, ADCY6, COPZ2, ACKR3, ANKRD13D, HDAC6, PTER, DHX57, MASP1, HNRNPC, AGBL2, PDIA2, TMEM184C, LDB3, CPT1C, RAMP1, HMX2, NFIL3, RASSF2, NID2, RAB30, CCN5, PPM1J, HIVEP2, ADCY5,
P3H4, SHISA2, CREM, CCDC68, TNFSF15, CD53, PAQR7, RALGPS1, PRRX1, IVD, H1-2, HGF, MAB21L2, VEGFD, FAM114A1, GDPD5, PPIP5K1, SEPTIN14, TMEM269, EPPK1, CTHRC1, SNX10, MMUT, SPDEF, RGS16,
CYP1B1, TGM2, SOD3, EFNA3, TLR5, MYRF, PKN1, LMO7, ELMO2, DNAJC1, C11orf24, MFAP5, MTFR1L, CEBPD, SUOX, SIRT5, THOC5, PLEKHA2, COL12A1, NACAD, TSPAN8, TTYH2, CDO1, SPRED3, ZFP36L1,
CA5B, SPRY4, SRPX2, SBSPON, RASL10B, EGFR, DCP1B, BICD2, ARL4C, EEF2KMT, ZEB1, TTC13, PRRG4, CD81, WASF3, FHOD3, TMEM63A, RASA4, CPE, CAVIN2, NDUFAF3, PDE1C, NRN1, AOC3, MYOM1,
DYNLT3, BTBD19, HACD1, SNAPC1, CACNG8, NIF3L1, C22orf39, MPPE1, KIFBP, COMT, POMGNT1, CACNB3, LYRM9, CPXM1, CPQ, STK4, PRPF40B, SEC14L1, SLC25A25, ENTPD5, TAGLN, LCLAT1, JAK3, FAM162A, MSRB1,
NRTN, BICD1, MFN2, VCAM1, CCN1, SORCS1, ADAMTSL4, SYT13, PHLDB2, VSIR, FOSL2, NR1D1, PLA2R1, FADS3, NDRG4, PPP2R5B, CDH13, ATP8B4, PERP, NR1H3, MARS1, PKHD1L1, EFEMP1, BCL3, VSTM5,
FGF7, RSU1, CLIP4, TMEM62, NNMT, SLC48A1, GOLGA4, HNRNPH1, RBFOX2, ITGA3, ISM1, DAD1, TNXB, ARL15, HEATR5B, IL15RA, SYTL1, PER1, TPM4, RAB2B, OPHN1, B4GALT1, ITPRID2, CCND2, HFE,
INSIG2, RCN2, TRAPPC2, MGAM, PTPN14, GUCY1A2, GCNT2, IRAG1, WDR13, PLEKHO2, PCP4L1, SELENOO, CELA1, LMOD1, IL27RA, SLC40A1, RARRES1, CD24, FBXO2, C1orf115, SORL1, GRM4, NKTR, CTSH, ENO3,
FGF10, TPCN1, ITGA8, IFT81, BHLHE40, PLEKHG4, PSD3, TCAF2, PTGS1, SGK1, EGR1, HIF1A, ERRFI1, PLPPR2, PICK1, NDRG3, TNFSF11, NHERF1, SYNPO2, DIO2, COX7A2, ALDH3B1, GALNS, SYT11, PIK3R6,
RTN4RL2, NEXN, AGT, GALNT11, KIFC2, GRB14, PLA2G4A, LMTK3, LUZP1, CDC42EP3, CA11, COG5, FRMD6, TMEM106C, VSTM2A, CCDC80, LAMA5, CHST15, TRABD2B, PTGER4, ADM, NR4A2, EMILIN2, GPS1, ALDH4A1,
IKZF2, SYDE2, CLMN, RBMS2, SHISA4, STYXL2, TRIB1, LXN, LRRC73, DAPK1, SAMD4A, DAGLA, PKD1, FLT3LG, CLPB, MAP1A, EBF4, C18orf32, AHR, AKTIP, CYP4B1, USP54, LIMA1, TMEM156, PLEKHA7,
PPCDC, RASSF3, INHBB, EFS, SORBS2, ITGA7, EID3, ABI3BP, SESN3, DYNC1LI2, HHIP, LZTR1, PPARD, ECM1, EPN3, IL16, ATF5, MCAM, CCDC3, CD55, RGL3, CACNG7, NTNG2, STEAP2, KRT20,
FAS, NPNT, GYG1, CKB, MCUB, CDC42EP1, COLQ, DYSF, KCNJ2, GLTP, NXPH4, PLOD3, TCEA3, PLA2G15, PLA2G6, ZMAT4, MAPK13, ARHGEF7, COL4A5, ENTREP3, IDE, MYH11, COX20, MRGPRF, B4GAT1,
DHX32, STK38L, KATNAL1, ATL1, CRY2, APOL6, BMPER, KIFC3, TNFRSF11A, MAST4, UBE2U, PRICKLE1, PLEKHH2, KIAA0040, FDFT1, DAG1, ST3GAL3, LAMC1, POMT1, IRF2BPL, ALPK1, GLIS2, RETREG1, PCSK1, S100A11,
TNFRSF1A, SLCO3A1, DMD, ADGRD1, KCNA4, COL10A1, UBE2R2, DUSP8, RFLNB, SYTL2, ARHGEF3, AQP5, TES, KCNJ15, PLPP5, PNCK, RASGRP2, GALNT16, CFAP36, NKD2, SLC2A5, SORBS1, RIPOR3, METTL21A, CRHR2,
SMAD3, CFH, SLPI, ACTG2, UACA, LRRN4CL, FHIP1A, SIK1, ECHDC3, SLC24A2, AS3MT, KLHDC8B, PAMR1, AGAP1, RAB29, ABCC5, SCFD1, RNASE10, HAS2, GGTA1, SGCD, SC5D, KCNK2, ARFIP2, GLIPR2,
CGNL1, SYNGR2, ANKRD1, NUP88, ADAMTS1, MTMR11, MECOM, FGA, B3GNT3, SUSD2, SH3D19, EFEMP2, MUC1, ZCCHC24, TBC1D5, PDZD2, GATA2, PLPP1, MACF1, IGSF10, TXNDC15, NKAIN4, ITGA1, RAB3IL1, ADARB1,
COG6, OSBPL9, OCIAD1, KIDINS220, SMIM1, MMP19, MYH10, PTGS2, LYNX1, NEDD9, SERPING1, RBM28, NSF, PCSK6, RAB9A, MINDY4, STMND1, NPAS4, BACE1, PLD1, RSPO2, CCDC159, PIGG, BARX1, FZD1,
CCND1, RHPN2, PRKAR1B, ANXA6, SLC35B2, NOTCH3, MSTN, CRLF1, CALHM5, MEDAG, ARHGAP29, GDF11, ATP2B4, SBNO2, SNRPN, TLE2, TARS1, CHST7, CHST12, DIS3L, VIT, ARHGAP45, ARGLU1, SLC25A12, ARHGAP18,
GRAMD1A, NR4A3, FST, KIAA1217, SSR4, CXCL14, SAMD12, STYK1, TMEM129, BPHL, ACAD11, CRIP2, ICAM1, TOP3B, TSHZ2, AXIN2, TNS2, ARNT2, COPS7A, SNAP47, CD248, ALDH1A2, PDK1, ADGB, PALLD,
PTPN13, SAMD10, UGGT2, CYP46A1, TUBA8, COG4, FLII, SPOP, CD80, KIF13B, SGMS1, SRSF5, TPD52L1, MPP2, CPNE8, KCTD9, CRYAB, MSMO1, RFPL4B, DUSP19, CCBE1, C1QTNF1, FRY, TAC1, PRAF2,
NIPA1, LINGO1, CAMK2G, STN1, UTRN, TVP23A, MAP4K3, SULT4A1, HSPB6, FAF2, FSD1, AOPEP, ACTA2, ITGBL1, OCIAD2, MYEF2, TMSB4X, CELF5, MPG, CCNL2, CEMIP, GUF1, EDNRB, RNF207, B4GALNT1,
SYNPO, PLEKHG1, SYTL4, SLC4A3, LGMN, HTR2A, PTX3, CDSN, RLN3, TFPI, ABLIM1, FRMD5, ZFHX3, DGKE, PKIA, HAS1, FHL2, LVRN, ERGIC1, CDKAL1, CDK18, ATP2A1, CSGALNACT1, GRIK5, TNN,
BDKRB2, MAOA, CAV3, OAT, ARL6IP5, GGCT, THBD, HDAC9, SRGAP3, FKBP7, SEMA4G, ZFP3, CLIC5, SH3TC2, BCAN, XRCC6, EPHA1, SNTG2, SVOP, PLK3, BKGD, PARPBP, SPATA13, CALU, SETBP1

Decreased expression (1184):
AAR2 ABCA1 ABCB10 ABCF1 ABHD4 ABHD5 ABI3 ACAD10 ACD ACE ACOT12 ACOT13 ACOX1 ACTL6A ADAM12 ADAMTSL5 ADCY1 ADCY4 ADCY7 ADCY8 ADGRE1 ADGRE5 ADGRL1 ADGRL3 ADH5
ADIPOR2 ADRA1B AEBP1 AFF2 AFF3 AFG2A AGAP3 AGO1 AGO4 AHCYL2 AHDC1 AK6 AKAP12 AKT3 ALCAM ALDH1A3 ALG10 ALKBH5 AMBRA1 ANAPC7 ANKRD11 ANKRD28 ANP32B ANXA4 AP2A1
AP3B1 AP5S1 APAF1 APEX1 APMAP APOE APP APPL2 AQR ARF5 ARHGAP22 ARHGAP31 ARHGDIB ARHGEF11 ARHGEF40 ARID1A ARID1B ARID4A ARL8B ARMC7 ARPC1A ARRB1 ARRB2 ARRDC2 ARSB
ASF1B ASS1 ATF1 ATG13 ATG14 ATG2A ATMIN ATOH8 ATP11C ATP2B1 ATP5F1A ATP6AP1 ATP6AP2 ATP6V0D1 ATP6V1B2 ATP6V1D ATP6V1E1 ATXN7L3B AVPR1A B2M BAALC BAG3 BAG4 BANP BAP1
BASP1 BAZ1A BCAR1 BCAR3 BCAS2 BCCIP BCL11B BCL2L11 BCL7A BEAN1 BEGAIN BEST2 BIN3 BLCAP BMAL1 BOC BRAP BRD1 BRD2 BRD3 BRI3 BRI3BP C19orf38 C1QA C1QBP
C1QC C1QTNF3 C1QTNF6 C2CD2 C2orf68 C5AR1 C6orf62 CABLES1 CACHD1 CAD CADM1 CALHM2 CAMKK2 CAPN10 CAPN6 CARMIL1 CASP9 CASTOR2 CAVIN4 CBFA2T2 CBFB CCAR2 CCDC117 CCDC150 CCDC186
CCDC22 CCDC85C CCDC86 CCDC97 CCNF CCNG2 CCNK CCT5 CD276 CD5 CD68 CD74 CDC20 CDC5L CDH19 CDH3 CDH4 CDH6 CDIP1 CDK14 CDK19 CDKN1C CDS1 CDV3 CEBPA
CEP120 CEP97 CERS1 CFAP20 CHAF1B CHCHD10 CHD4 CHMP2B CHMP4B CHRNA2 CHST2 CHSY3 CILK1 CILP CISD2 CKS1B CLCN5 CLCN7 CLIP2 CLTA CMKLR1 CMTM3 CNNM3 CNOT9 CNPPD1
COL19A1 COL1A1 COL1A2 COL6A3 COL8A2 COMMD8 COMMD9 COX7A2L CPEB1 CPLX2 CPSF6 CPTP CRABP1 CRACD CREB3L1 CREB3L2 CREG1 CRISPLD2 CRNKL1 CRTC2 CRY1 CRYBG3 CSNK2B CSRNP2 CSRP2
CSTF1 CTDP1 CTNNA1 CTNNBIP1 CTNS CTSA CTSD CTSK CTU1 CWC25 CWF19L1 CXADR CXXC4 CXXC5 CYP1A1 CYP26B1 DAPP1 DAZAP2 DCAF12 DCAF13 DCHS1 DCTD DDI2 DDIT3 DDR1
DDX27 DDX31 DDX46 DDX6 DEDD2 DENR DEPTOR DGCR2 DGKK DHX33 DHX37 DHX8 DIP2B DLK1 DNAJA3 DNAJB1 DNAJB12 DNAJB6 DNAJC16 DNAJC2 DNAJC25 DNAJC8 DNASE2 DNMT3A DOCK5
DOCK9 DOLK DPP7 DSTYK DTNB DUSP23 DUT DVL2 DYNC1H1 E2F4 EBNA1BP2 ECEL1 EDA2R EDC3 EDRF1 EEF2 EFHD2 EFTUD2 EGFLAM EHMT1 EI24 EIF1B EIF2B2 EIF3F EIF3H
EIF3I EIF4A3 EIF4EBP2 EIF4ENIF1 ELAPOR2 ELF4 ELOF1 ELOVL4 EML1 EMP2 EMSY ENOPH1 ENOX1 ENPP2 ENPP3 ENTPD6 EP400 EPB41 EPB41L1 EPC2 EPHB2 EPHB3 EPHB4 EPS8 EPSTI1
ERBB2 ERLN ERN1 ETAA1 ETFA ETV3 EVI2B EVL EXOSC1 EXOSC5 F2R FAABTP FAM110A FAM168B FAM20C FAM222B FAM32A FAM50A FAM53B FAM76A FASTKD1 FAT3 FAXC FBLN2 FBN1
FBXL8 FBXO10 FBXO32 FBXO45 FBXO46 FCF1 FGD1 FGD4 FGF2 FGF6 FGFR1 FGFR2 FGFR3 FIBCD1 FIZ1 FKBP5 FLCN FMNL3 FMR1 FN1 FNBP1L FNDC10 FNIP2 FOXD2 FOXJ2
FOXN3 FOXO3 FOXS1 FRMD3 FRMD8 FRRS1 FURIN FYRD1 FZD3 GAA GABARAP GALC GALNT2 GAP43 GAREM1 GARRE1 GAS7 GATAD2A GBA1 GCLC GDF1 GEMIN5 GET3 GFPT2 GFRA1
GGA2 GINS2 GJA3 GJB2 GLA GLE1 GLIS1 GLMP GLYR1 GNA12 GNG2 GNPDA1 GOLGB1 GOT2 GPALPP1 GPKOW GPN3 GPNMB GPR135 GPR161 GPR19 GPR68 GREB1L GREM2 GRIN3A
GRINA GRIP1 GRK2 GRK6 GRN GSE1 GTF2B GTF2F2 GTF2H1 GTF3C4 GTSE1 HBP1 HCFC1 HCK HCN1 HEATR5A HERC3 HEXA HEXB HEXIM1 HEY1 HEYL HHEX HIC2 HINFP
HIRA HMGA1 HMGA2 HMGB3 HMOX1 HNRNPD HNRNPL HNRNPU HOXA10 HOXB8 HOXB9 HOXC10 HOXC11 HOXC13 HOXC4 HOXC6 HOXC9 HOXD8 HOXD9 HS1BP3 HSD17B11 HSD17B12 HSP90AB1 HSPA1A HSPA5
HSPA8 HVCN1 HYOU1 ICE1 ID1 ID2 ID3 ID4 IER5L IFI30 IFITM10 IFNAR1 IGF1 IGF2BP1 IGF2BP2 IGF2R IGSF3 INA ING2 INPP5K INTS1 INTS12 INTS15 IP6K1 IPMK
IPPK IQGAP2 IRF5 IRGQ IRX1 ISG20L2 ISL1 ISOC1 ITM2B ITPRIPL1 ITSN1 JAG1 JCAD JMY JOSD1 KANSL3 KAT14 KAT2A KAT7 KAZALD1 KCNAB1 KCNC1 KCNC2 KCNK12 KCNN4
KCTD12 KCTD20 KCTD6 KDM1A KDM2A KDM2B KDM7A KDR KDSR KHSRP KIAA0930 KICS2 KIF1A KIF26B KLF10 KLF2 KLHL21 KLHL22 KLHL24 KLHL25 KLHL29 KLHL40 KRT10 KTI12 LAMA2
LAMP1 LAPTM5 LARP1 LARP7 LDLRAD3 LDLRAP1 LEF1 LGALS3BP LGR4 LHFPL2 LIMK1 LLGL1 LMNB1 LMO4 LPAR1 LPAR2 LPCAT1 LPCAT2 LPIN1 LRCH1 LRP1 LRP3 LRP6 LRRC34 LRRC47
LRRC4C LRRK1 LRRN2 LRRN3 LSM14A LTC4S LUC7L MAF MAF1 MAFF MAML1 MAN2B1 MAN2B2 MANBA MAP3K3 MAP4K4 MAP7D1 MARCHF8 MARVELD2 MAST2 MAX MB21D2 MBOAT7 MBTD1 MCC
MCM4 MCOLN1 MDFI MDFIC MED1 MED15 MED22 MED4 MED9 MEGF10 MEOX1 METTL13 METTL6 MEX3A MFAP3 MFAP4 MFSD1 MFSD11 MGLL MIEF1 MKNK2 MKRN1 MLXIP MMP11 MMP14
MMP2 MMP9 MON1B MORC2 MPHOSPH9 MPPED2 MROH1 MRPS22 MSANTD2 MSL1 MSTO1 MTMR14 MTNAP1 MTNR1B MTRF1L MYBBP1A MYH9 MYLIP MYLK2 MYO10 NAA16 NAA30 NADK2 NAF1 NAGA
NAP1L5 NATD1 NAV1 NCAM1 NCBP1 NCBP3 NCDN NCOR2 NCS1 NDST1 NECTIN1 NELFA NEMP1 NFATC1 NFATC2IP NFKB1 NFX1 NFYA NGFR NIN NKAIN1 NLN NOC2L NOC3L NOG
NOL6 NOL9 NOLC1 NOM1 NOP9 NOTCH1 NPC1 NPC2 NPM1 NPTX1 NRBF2 NREP NRF1 NRP2 NSD2 NSMCE2 NSMCE4A NT5E NTN1 NTNG1 NUBP2 NUCB1 NUP50 NXPH3 OGDHL
OLFM2 ORC6 OSBPL11 OSER1 OTUD5 OTUD7A OTUD7B P4HB PA2G4 PABPC4L PALS2 PANK1 PAQR4 PARD3B PATJ PATZ1 PAXIP1 PCDH10 PCDHA11 PCNA PCSK5 PCSK9 PDCD2 PDE8A PDGFRB
PDZD7 PDZRN3 PELP1 PEPD PEX5 PGBDF PGF PGM5 PHAF1 PHB1 PHF13 PHF23 PHF5A PHF7 PHLDB1 PHLDB3 PHOSPHO1 PHRF1 PI4K2A PI4KB PIEZO1 PIEZO2 PIK3C3 PIP4K2C PITHD1
PITPNM2 PITRM1 PKDCC PKNOX2 PLAA PLBD2 PLCB2 PLEKHF1 PLEKHG3 PLEKHM1 PLTP PLXDC1 PLXNC1 PMAIP1 PMEPA1 POGK POLD3 POLDIP3 POLR1A POLR2H POP1 POSTN POU2F1 PPFIBP2 PPM1D
PPM1L PPP1R10 PPP1R13L PPP1R17 PPP4C PRCC PRCP PRKAB2 PRKAR2A PRKCA PRKG2 PRPF4 PRRX2 PSAP PSMB4 PSMC2 PSMD13 PSMD3 PSME3IP1 PSPN PTBP1 PTPN3 PTPRD PTPRU PURA
PWWP2B QDPR QRICH1 RAB31 RAB35 RAB40C RACK1 RAD21 RAD54L2 RAI14 RAMAC RAMP3 RANBP10 RASGEF1B RBBP5 RBBP6 RBM14 RBM15B RBM19 RBM3 RBSN RCC1L RCL1 RECQL5 RENBP
REST RETREG2 RETREG3 RHOB RHOBTB2 RHOG RHOU RILPL2 RIN3 RMI1 RMND5A RND2 RNF115 RNF146 RNF157 RNF168 RNF169 RNF181 RNF8 RNPS1 ROBO2 RPA1 RPL18A RPL7 RPN1
RPS3A RPS4X RPS5 RPS6KA1 RPS7 RPSA RRAGC RRAGD RREB1 RRM1 RRM2 RTF1 RUFY3 RXYLT1 S1PR2 SACK1D SAE1 SAP30BP SASS6 SBK1 SCARB1 SCARB2 SCG2 SCLT1 SDAD1
SEL1L SEMA5A SEMA6A SEMA6D SEMA7A SENP6 SEPTIN9 SERAC1 SERPINB2 SESN2 SETD5 SF3A1 SF3B3 SFMBT1 SGPL1 SH3PXD2B SHC4 SHQ1 SIDT1 SINHCAF SIPA1L2 SIRPA SIRT1 SKA2 SLBP
SLC16A1 SLC18A1 SLC1A5 SLC20A1 SLC22A23 SLC25A44 SLC25A51 SLC27A1 SLC27A5 SLC29A3 SLC30A3 SLC35E3 SLC36A4 SLC37A2 SLC38A7 SLC3A2 SLC43A2 SLC4A4 SLC61A1 SLC66A1 SLC66A2 SLC6A17 SLC6A6 SLC6A8 SLC7A3
SLF2 SLU7 SMAD6 SMAD9 SMARCA4 SMARCC1 SMCR8 SMG8 SMOX SMURF1 SMYD5 SNAI1 SNN SNRNP40 SNRPB2 SNU13 SNW1 SNX2 SNX30 SOCS2 SORCS2 SOX4 SPART SPATA2 SPATA21
SPATS2 SPG21 SPIRE1 SPNS1 SPRYD4 SPTAN1 SQSTM1 SRGAP1 SRP68 SRXN1 SS18 ST13 ST3GAL1 ST8SIA2 STAM2 STAT5B STK10 STK11IP STK32C STMP1 STRN4 SUB1 SUPT16H SUPT4H1 SUPT6H
SUV39H1 SV2C SYVN1 TACC1 TACC2 TAF3 TAPBP TARDBP TARM1 TBC1D13 TBC1D20 TBC1D30 TBC1D9 TBKBP1 TBL2 TBL3 TBX1 TCF20 TCF3 TCF7L1 TENM4 TET3 TEX10 TFAP2E TFAP4
TFPI2 TGFB1 THAP2 THAP4 THSD1 TIGD2 TLE3 TLK2 TLNRD1 TMBIM6 TMCO4 TMED8 TMEFF1 TMEM11 TMEM120A TMEM131L TMEM132C TMEM132E TMEM164 TMEM181 TMEM192 TMEM200B TMEM250 TMEM265 TMEM268
TMEM79 TOB2 TOGARAM1 TOLLIP TOM1 TOPORS TOX4 TP53 TP53BP2 TP53INP1 TPBG TPP1 TPRA1 TRA2B TRAF4 TRIL TRIM27 TRIM59 TRIM62 TRMT10C TRPM4 TRUB2 TSC1 TSC22D3 TSHZ1
TSPAN18 TTC7A TTC9C TTL TUBB TUBB2A TWNK TXNDC16 TXNL1 TXNL4B TXNRD1 TYRO3 UAP1 UAP1L1 UBAP2L UBASH3B UBE2J2 UBE2QL1 UBE2V1 UBE2Z UBL4A UBN1 UBR4 UBR7 UBTD2
UBTF UBXN6 UCP2 UHRF2 ULK1 UNC119B UNC5B UNG UNKL URB1 URGCP USP10 USP12 USP19 USP43 USP6NL UTP14A UTP25 VAC14 VASH2 VAX2 VCF1 VKORC1L1 VMAC VPREB1
VPS11 VPS18 VPS26A VPS33A VPS35L VPS37B VPS37C VPS4B WASHC2C WBP1L WDR3 WDR33 WDR5 WDR81 WDR82 WIPI2 WNT11 WNT4 WRAP53 XPC XRN2 YBEY YBX1 YES1 YKT6
YPEL1 ZBTB14 ZBTB2 ZBTB34 ZBTB40 ZBTB5 ZBTB8A ZC3H13 ZC3H15 ZC3H3 ZC3HAV1L ZDBF2 ZDHHC7 ZFP41 ZFP62 ZFPM1 ZFYVE1 ZFYVE26 ZHX3 ZIC1 ZKSCAN7 ZMIZ1 ZMYND11 ZNF142 ZNF189
ZNF25 ZNF250 ZNF260 ZNF280B ZNF318 ZNF319 ZNF322 ZNF346 ZNF354C ZNF362 ZNF407 ZNF454 ZNF507 ZNF512 ZNF592 ZNF606 ZNF609 ZNF618 ZNF623 ZNF646 ZNF652 ZNF655 ZNF664 ZNF689 ZNF704
ZNF768 ZNF770 ZNF821 ZNRF3 ZPR1 ZRANB1 ZSCAN29 ZSWIM3 ZWINT

Study: GSE179880
Link: https://rummageo.com/term-search?q=GSE179880
